ATR knockdown 96h A375
Homo sapiens, Enrichr library L1000 Kinase and GPCR Perturbations

Set type: genes differentially expressed after knockdown, knockout, mutation or overexpression of the named gene
Resource: https://clue.io/

Up-regulated or higher (300):
ABCA5, ACKR5, ACSM5, ACTA2, ACTR8, ADAMTS13, ADAMTS8, ADCY1, ADCYAP1R1, AGAP2, AGK, AIRE, AKAP5, ALX3, ALX4, AMELX, AMN, AP3B1, ARL3, ARMH3, ARSB, ATP4A, ATP4B, BMP10, BMP8A,
BRCA2, BRF1, BRWD1, BTNL3, BTRC, C2CD3, CACFD1, CACNA1I, CACNG5, CCAR2, CCDC134, CCDC33, CCR4, CCZ1, CDADC1, CDKN2A-AS1, CFAP298, CFAP410, CHAT, CHCHD2, CHFR, CHRNA4, CLCNKB, CLTC, CNGA1,
CNNM2, CNTN2, COL19A1, COPB1, COX10, COX7A2, CPEB3, CRACDL, CRYAA, CRYBA1, CSF2, CSF2RA, CTAGE11P, DDX27, DDX51, DHODH, DHX38, DIP2C, DMPK, DNAH6, DNAI2, DNAJA4, DNAJB12, DRD3, DUSP21,
DYRK1B, EFNB1, EFR3B, EIF2AK1, EPHA3, ERC2-IT1, ESRRA, FGF22, FGR, FN3K, FOXE3, FOXJ1, FTSJ3, GAN, GATA2, GBF1, GNL3L, GOLGB1, GOSR2, GP5, GPR135, GPR25, GPR50, H2AC4, H2BC11,
H4C6, H4C7, HCN4, HERC2, HEXA, HIBCH, HIC1, HIF3A, HNF1A, HOXA3, HS6ST1, HUNK, IBA57, IFNA2, IFNW1, IL5, INTS3, JAK3, KCNA2, KCNG1, KCNK10, KCNQ4, KCTD5, KDM8, KHDRBS2,
KIF26B, KIR3DL1, KIT, KLF17P1, KLF8, KLHL29, KLHL35, KRTAP1-3, KRTAP2-4, LAG3, LARP7, LCAT, LCMT2, LCT, LIM2, LIMD1, LINC01558, LINC03124, LOC100093698, LOC100170939, LOC100272216, LOC100506571, LOC440792, LOC57399, LOC729164,
LPAL2, LRP2BP, LRRC3, LRRN2, LTK, LZTS1, MAGIX, MAN2C1, MAPK4, MASP2, MAU2, MC3R, MCPH1, MEGF6, MFSD11, MIA3, MINDY2, MLN, MOCS3, MOGAT2, MTNR1A, MTRF1L, MVB12B, MYCNOS, MYF5,
MYO7A, MYT1, NAG18, NOX3, NPFFR1, NPPA, NRG1, OPN1SW, OR2S2, OR3A1, OSGEP, P2RX2, PAPPA2, PARP16, PAX4, PAX8, PBOV1, PDCD11, PDZD7, PGGT1B, PGK2, PITX3, PIWIL2, PLCB3, PNPLA2,
POFUT2, POU6F2, PPCDC, PPP2R1B, PPP2R2D, PPP2R5B, PRICKLE3, PRLH, PROZ, PSORS1C1, PTPRR, RAP1GAP, RBMXL2, RECQL5, RGL2, RGR, RNF40, RNGTT, ROBO3, ROBO4, RPL7, RPS20, RPS23, RPS24, RPS6KB2,
RRP12, S100A5, SARDH, SCN10A, SEC14L5, SEMA6B, SIGLEC7, SIPA1L1, SIRT4, SIX5, SLC18A3, SLC25A42, SLC28A1, SLC75A1, SLC7A10, SMAD5-AS1, SMPDL3B, SNAPC4, SND1, SNRNP70, SP3P, SPG7, SPIDR, SPIN2A, SPRING1,
SQSTM1, SSTR2, STRADA, SUPT7L, TAS2R7, TBL3, TBX1, TBX4, TBX6, TEAD3, TEKT2, THPO, TLL2, TLX2, TNKS, TOP3A, TP53I11, TPT1, TRMT61A, TRPC3, TRPM6, TSGA10, TSPY1, TTC21B, TTLL5,
TTLL7, TTPA, TULP4, U2AF2, UBAP2L, UBE3B, UNC45A, UNC93A, USP29, VPS35L, VPS53, VPS8, VWA7, WDR55, WRNIP1, WSCD2, ZBTB7C, ZCWPW1, ZFHX2, ZNF137P, ZNF264, ZNF335, ZNF518A, ZSWIM8, ZZEF1

Down-regulated or lower (300):
RPS28, L2HGDH, ASAP1-IT1, DNM1L, NDC1, CD46, PSMC3IP, TMEM176B, SBF1, HSPA14, TRHR, VRK2, PRPS1L1, HS2ST1, PRORP, NECTIN1, MTMR8, UBE2I, R3HDM1, PHTF1, RNF2, CALML4, TIMELESS, OTUD7B, ZCCHC4,
LSM4, AGFG1, SORD, USP21, TUBD1, CDC23, RECQL, SSTR5, TPGS2, CHAF1B, IDH1, PRKAG2, RPS10, FGF12, GINS3, OR2B2, TAAR2, PRKAA2, NUP37, BUB1, LRP8, SOX1, PISD, ELOVL6, PCYT1B,
LOC100130331, HMGB1, PBX2, RMND5B, ABI2, SCARB1, SNX7, RPS14, NAA16, LENEP, TUBG1, RTN3, NDUFAF5, RBM19, CHRNA10, TRIP6, TRIOBP, ATP6V0C, FDFT1, SPC25, SMPDL3A, MT2A, CAPN5, KRT38, KIF5A,
KIAA0586, KIAA0087, MRM1, FOXJ3, DEPDC1, FEN1, OGFRL1, AUNIP, LDHAL6B, APBA3, NIPSNAP1, CRABP1, PPP2R5A, BIRC5, CCHCR1, SOCS3, ENSA, CARHSP1, ALDH3A1, BCL2L13, LARGE1, CLASP2, SH3BP5, HEATR1, SLC17A7,
TSPAN6, KYAT1, AGER, CORO1B, GRK3, TGS1, SOX14, TMEM151B, STAMBP, URB2, ADAM3A, NPC1L1, RAD23B, PLAGL2, FABP4, RPS6, ESPN, EGFR, TAP2, LPAR6, CRLF3, ALPI, OLA1, CENPI, PADI3,
RRP7A, LOC100129361, CAMK2A, ALK, IFT25, LY6G6E, CTPS2, GRID2, HMGN2, RERE, TGOLN2, UCHL5, RHOT1, COA3, RIF1, TNFRSF25, NCBP1, CDX2, ZNHIT2, INVS, STUB1, NEUROD6, TUBB7P, PHF7, UBE2D4,
CTRB2, CEP295, PGAP2, TLR3, SCN8A, PGM5, TNP2, PCNP, DENND4C, CSTF2, PDX1, SLC39A8, IHH, KCNV1, CAMK2G, MLXIPL, ZDHHC6, TNRC6B, GPN3, UCP3, ZNF202, ADPRM, PREPL, BCAP29, TAS2R4,
PPP2CB, CABP1, GSTCD, LGALS4, BTBD7, ABCC8, TULP2, MAP3K20, LOC100287483, SLC26A6, PCGF1, PPP4R4, CBR1, IGH, GABRA1, CLPS, TRIP13, PYGL, LRIT1, CIDEB, TES, FAM3A, NPHP1, IDI2-AS1, EGLN2,
CD207, IDI1, XRCC6, GABRA2, CNBP, GID4, FRMD4A, EEF1A2, NIT1, PIGF, SPATA31C2, ADRA1D, SLITRK2, RNFT2, PCNX2, KPNA3, CDC6, ARID3A, NR6A1, TSR3, PSMD5, RNF138, CSNK1G3, MRPS34, PEX19,
SIM1, RBMS2, HMCES, PITPNA, KRT3, GTF3C3, GNAQ, LDLR, CEP43, METTL4, B3GNT1, RUVBL1, CRY2, LILRA1, BLVRA, LMX1B, NR0B1, OAZ3, HOXD12, NF2, GLRX5, IL32, SCMH1, KANK1, CTRL,
PLA2G3, SNCB, GLI3, HRH2, DMC1, ATAD5, GABRG3, NACA2, TADA3, TUBGCP4, TCF20, SPRY1, RAB7A, DCAF17, HMGXB4, CYP2B7P, ARHGDIG, SMIM8, TPRKB, PCMT1, PHF10, PRIM2, MSH6, TRIM33, TM4SF1,
COTL1, PRCC, TFB1M, ARHGDIB, ZBTB14, IL27RA, NCAPG2, SYDE1, CNKSR2, SPATA1, ATF6B, CLEC4E, ABCG4, SGK1, GEMIN2, CHEK2, SLC50A1, ATF7IP, TBR1, DSCC1, PCF11, RABEP2, PDE11A, UBIAD1, SF3A2
